CPC019 PC3 6H-BRD-K38340366-10.0
Homo sapiens, Enrichr library LINCS L1000 Chem Pert

Set type: genes differentially expressed after treatment with a drug or compound
Resource: https://clue.io/

Up-regulated or higher (31):
- C1orf35 (chromosome 1 open reading frame 35)
- PKLR (pyruvate kinase L/R)
- LIMCH1 (LIM and calponin homology domains 1)
- DMWD (DM1 locus, WD repeat containing)
- ARIH1 (ariadne RBR E3 ubiquitin protein ligase 1)
- NPBWR2 (neuropeptides B and W receptor 2)
- IGHM (immunoglobulin heavy constant mu)
- TAPT1 (transmembrane anterior posterior transformation 1)
- P4HA2 (prolyl 4-hydroxylase subunit alpha 2)
- POU3F2 (POU class 3 homeobox 2)
- COCH (cochlin)
- APOE (apolipoprotein E)
- APBB2 (amyloid beta precursor protein binding family B member 2)
- SIGLEC8 (sialic acid binding Ig like lectin 8)
- WNT7A (Wnt family member 7A)
- SPICE1 (spindle and centriole associated protein 1)
- ANKRA2 (ankyrin repeat family A member 2)
- ITGB4 (integrin subunit beta 4)
- APBA1 (amyloid beta precursor protein binding family A member 1)
- BABAM2 (BRISC and BRCA1 A complex member 2)
- PATJ (PATJ crumbs cell polarity complex component)
- EPS8 (EGFR pathway substrate 8, signaling adaptor)
- RARB (retinoic acid receptor beta)
- PTPRJ (protein tyrosine phosphatase receptor type J)
- HBS1L (HBS1 like translational GTPase)
- CASP10 (caspase 10)
- CYP51A1 (cytochrome P450 family 51 subfamily A member 1)
- RETREG2 (reticulophagy regulator family member 2)
- PMP22 (peripheral myelin protein 22)
- CDC45 (cell division cycle 45)
- ZNF10 (zinc finger protein 10)

Down-regulated or lower (32):
ABCA5, ABCA6, AKIRIN2-AS1, AKR1A1, AKR1C1, ARG2, ARNT2, CCDC40, CCL18, CCL5, CDK10, CEP57, COPS8, CPNE6, CPSF7, DHRS2, ECEL1, EHMT1, GAP43, HNRNPH2, KBTBD2, MTERF3, NOS3, NRAS, TCERG1,
TRAPPC3, ZNF783, ZNF787, ZNF79, ZNHIT2, ZNHIT3, ZNHIT6
